Organism: Homo sapiens
Source: Harmonizome dataset NIBR DRUG-seq U2OS MoA Box Gene Expression Profiles
Set type: drug perturbation
Association: gene-drug perturbation associations by differential expression of gene following drug perturbation
Measurement: gene expression by RNA-seq

Increased expression (1):
KIAA1210

Gene list: AE-43-WW30_1uM
Dose=1uM, Hyoscyamine, Muscarinic receptor antagonist targeting CHRM1, CHRM2, CHRM3, CHRM4, CHRM5 (Novartis, 3661)
Link: https://pubchem.ncbi.nlm.nih.gov/compound/3661
